# MGS1175 Murine heart v skel muscle GSE31561

Organism: Mus musculus
Source: Enrichr library SysMyo Muscle Gene Sets
Set type: genes differentially expressed in disease samples or models against controls
Resource: http://sys-myo.rhcloud.com/

Up-regulated or higher (137):
2310016G11Rik, 2810025M15Rik, 4932441J04Rik, Abhd18, Abracl, Acat1, Adgrl2, Adprhl1, Agtr1a, Ano10, Antxr2, Apbb1, Baiap2l1, BC034090, Bri3bp, Btnl9, Cacna1c, Cacnb2, Camta1, Casq2, Ccdc141, Ccnd2, Cenpa, Cep128, Clic4,
Cnn2, Cobll1, Colec11, Comt, Corin, Coro6, Crip2, Ctla4, Ctnna1, Cxadr, Cyfip2, Ddt, Dhrs4, Dip2c, Doc2g, Drc8, Dstn, Entpd5, Ephx2, Fam174b, Fblim1, Fgf1, Fhl2, Fhod3, Fndc5,
Frem2, Frmd5, G0s2, Gata4, Gja1, Gm37296, Gmnn, Gpr22, Gpsm1, Grm1, Gsta4, Gstk1, Hopx, Hsdl2, Htra1, Idh2, Ift81, Il10rb, Kcnd2, Kcng2, Kcnip2, Kcnj3, Klhdc8a, Krt222, Lbh,
Lclat1, Ldhb, Lgr6, Lrrc2, Lypd8l, Manea, Micall1, Mov10l1, Mtus2, Mybpc3, Myh6, Myl3, Mylk3, Myocd, Ndrg4, Nebl, Nkx2-5, Nppb, Nr0b2, Oxct1, Paqr9, Pcdh7, Pdp2, Perp, Pgm5,
Pip5k1b, Pkp2, Pln, Popdc2, Prkar1a, Rap1gap2, Rapgef4, Rbpms2, Rnf207, Rock1, Rrad, Ryr2, S100a1, Scn5a, Shld1, Slc12a7, Slc25a13, Slc25a34, Slc35f5, Slc4a3, Spta1, Sptbn1, Srrm4, Strip2, Tbx20,
Tecrl, Tesc, Tfpi, Tmem144, Tmem250, Tmprss13, Tnni3, Tnnt2, Tspyl5, Ttc12, Wnk4, Zfpm2

Study: GSE31561
